# Aminoindazole

Organism: Homo sapiens
Source: Enrichr library LINCS L1000 Chem Pert Consensus Sigs
Set type: genes differentially expressed after treatment with a drug or compound
Resource: https://maayanlab.cloud/sigcom-lincs/#/Download

Up-regulated or higher (246):
PLAC8 STK39 ATAD2B ATOX1 ATF7IP NFIB SRPX SNAP23 ITGA6 TFR2 SDC2 FABP4 SERPINF1 COX5A PLN PARP16 EIF3J TGM2 METAP2 HEBP2 ARHGAP29 ANGPT1 POLR1D ADGRF5 PLCG2
NME4 VIPR1 ITIH5 LEF1 MPZL2 TBCA TTR DNAJA3 TFAP2C CEACAM1 RFC2 MZT2A REPIN1 CD93 CSGALNACT1 PLK2 AMDHD2 MEIS2 TSPAN9 CEACAM5 LAMP3 EPHB2 VPS28 TMSB15A MMP1
TGFBR2 TBC1D9 KHDC4 HEBP1 CEACAM6 MECOM ANXA3 ARG2 PF4 KPNB1 EXPH5 GLTP TMED3 PRRX1 ZNF281 KLK2 SET TAF9 CD55 ADGRE5 ANOS1 F5 TSC22D2 CD36 TMPRSS2
CAMP LYZ TBL1X LAMA4 CANT1 ACSL1 EDF1 NUP50 AFP RUFY1 ZBTB16 DLC1 HSPB8 NR2F2 GPX7 ITGA5 LAMP5 C2CD2 S100A9 INHBB KLK3 NFE2 RPL35A TAOK3 PXMP4
NINJ2 CSF2RB HBB KCTD12 SOX11 ADRB2 DEFB4A TESC PLBD1 HP OPHN1 MGLL PBX3 PTGER3 BMP7 SOX9 FLNB GNAS MMP12 CDC42EP3 COCH CAST CDV3 ST6GAL1 TRIB2
CCL5 RELN CRK SMAD1 NCALD COPS2 ERG ATP6V0A4 ARL4A HK2 HSPA1A SERPINA3 RPL36 RHOB PWP1 ABCC4 F12 GOLM1 LPP VTN TPD52L1 LCP1 SPINK5 CKAP4 CEBPZ
C7 USP3 IFRD2 SLC7A6 EFEMP1 FILIP1L PLIN2 CSDE1 OSBPL10 GCHFR TM4SF1 DMD RGCC IKZF1 EIF2S3 DAAM1 CD200 EIF5 THAP11 DEGS1 SLC6A14 GPC3 ITGA2B NXN ACKR3
ITGAE CARMIL1 MRPS2 SPRY1 CD27 NVL KLF2 CWH43 SERTAD2 RNF144A TCTA CENPE EPHA2 EGFL6 ALDH1A3 LCN2 WEE1 MGST2 AUTS2 CCDC6 MORC4 VAMP8 SLIT2 PPP3CA AOPEP
CEP68 RNH1 CNTRL CDC42SE1 EXOSC4 CDC42 SINHCAF RPL14 ADGRL2 PSMD6 GTF3A VWF FZD7 DPYSL3 KANK1 PIK3CA EPB41L4B TIMM9 NUAK1 TENT5A LXN CDC42EP4 ITPR1 S100A12 FOXO1
SCD5 CEMIP SNRPE AXIN1 GATA1 AQP5 PTGIS HOXC6 LRRN3 MID1IP1 NFATC3 S100A8 PRKAR2B COLEC12 CA12 PDZD2 LOX SFRP1 MGP ARHGEF3 ICAM2

Down-regulated or lower (248):
A2M, ACAA2, ACE2, ACOT7, ACP5, ACTA1, ADA, ADA2, ADAM9, ADD3, ADIRF, AGAP1, AGRN, AGT, AGTR1, AKR1B1, AKR1C3, ALCAM, AMIGO2, ANO1, ANPEP, ANXA4, ANXA6, AREG, ARRB2,
ASNS, ATF3, BDH2, BHLHE41, BSG, C1QB, C3, CA2, CAMK2N1, CASP1, CCN3, CCND2, CDC20, CDC45, CDH1, CEP170, CFB, CHGB, CLTC, CLU, COL11A1, COL4A5, COL4A6, COMP, COPS7A,
CPA3, CPM, CRYAB, CSGALNACT2, CSRP3, CX3CR1, CXCL13, CYBA, CYP26B1, DAPK1, DHRS2, DKK2, DLK1, DNAJB14, DNAJC12, DSE, DSP, DYNC1LI2, EFHD1, EGR2, ENPEP, EREG, ETNK1, FBN2, FBXO11,
GABARAPL1, GABRP, GCLM, GLA, GLDC, GPM6B, GPRC5B, GRIA2, HAUS6, HELLS, HMG20B, HMGB3, HMGN5, HSD11B1, ID4, IFT74, IGFBP6, IL1A, INPP4B, IPO5, IQCK, ITGA3, ITGAV, ITGB1, ITM2A,
ITPR3, KCNJ15, KCNJ2, KLHL41, KRAS, KRT14, KRT17, KRT18, KRT20, KRT7, KRT81, LAPTM4B, LASP1, LGALS3BP, LGALS4, LPCAT1, LRRC2, MAGEA1, MAGEA12, MAGEA3, MAGEA6, MBOAT7, MCOLN1, MGAM, MMP10,
MOBP, MSN, MT1F, MT1X, MTM1, MXRA7, MYBPC1, MYH2, MYL2, MYOT, NAB1, NAT1, NECTIN3, NFASC, NKX2-2, NPR3, NPY1R, NR4A3, NRIP3, NTRK2, NTS, OLR1, PADI2, PAK1, PAQR3,
PBLD, PCK1, PCK2, PDE1A, PDE4DIP, PDGFD, PDK4, PDLIM1, PDZD8, PDZK1, PFKFB3, PFN2, PKM, PLAGL1, PLAT, PLAUR, PLCB1, PLEKHB1, PLK1, PLP1, PNMA2, PNMA8A, PPFIA1, PRNP, PRTN3,
PSAT1, PTER, PTGER2, PTHLH, PTP4A1, PTPRD, PUF60, RAB20, RAB40B, RAP1GAP2, RAP2A, RBBP8, RCAN2, RCBTB1, RHOQ, RIDA, RNF128, RP2, RRBP1, SCG5, SCNN1A, SCRG1, SDC4, SELENOP, SERPINA1,
SH3BGR, SLC39A6, SLC47A1, SLC4A4, SLC75A1, SLC7A5, SLCO4C1, SOCS6, SPAG9, SPART, SPINK1, SRI, SSPN, SST, ST3GAL5, TANK, TAPBP, TCEAL9, TFF1, TFF3, TLR4, TM6SF1, TMEM14A, TMEM176B, TMEM267,
TMEM47, TNFAIP6, TNNT1, TNS3, TOM1L1, TOX, TOX3, TPBG, TPD52, TPM2, TRHDE, UAP1, UBE2S, UCHL1, UCP2, UGT2A3, UGT2B17, UGT2B28, VAMP1, VCAN, VEGFA, WIF1, ZNF226
